Harringtonine-23 mg/kg in Saline-Rat-Bone marrow-1d
Rattus norvegicus, Enrichr library DrugMatrix

Set type: genes differentially expressed in rat or human cells and tissues after a compound
Resource: https://ntp.niehs.nih.gov/drugmatrix/

Up-regulated or higher (333):
Fhl1 Prf1 Uqcrh Atp5mf C2 Raly Selenof Fcf1 Rhoc Arhgef3 Kcna2 Psme2 Mrpl30 Cycs Nsun2 Zc3h15-ps3 Cbln2 Tpm4 Oas1k Pcolce Mmp14 Eif4a1 Fcmr Cnppd1 Tmem41a
Bpgm Fth1 Dynll1 Use1 Lyl1 Nfe2 Nxt1 Itgb1 Cnp Tspan3 Fgf9 RGD1561181 Khk Nap1l1 Inhbe Trim28 Mgp Cmtr1 Psme1 RBMXRT Mrto4 Map2k5 Hspa5 Trim5 Ewsr1
Mag Glul Rps6 Mtarc2 Cmpk2 Anapc2 Glod5 Il2rg Dhrs11 LOC100910973 Rab29 Mgat3 Selenop Fbl Rbm3 Col9a2 Atp5po Marcks Vmp1 Rnf10 Macroh2a1 Cdv3l1 Vdac3 Myh9 Ttn
Emb Son Tacc3 Ccl6 Sparc Ehd2 Copa Tagln Sdhb Tagln2 Bnip3l Ifngr1 Rgr Slc25a3 Rsl1d1 Alox15 Sod2 Nop10 Rasa3 Sp110 Rbbp7 Gabarap Lilrb4 Chmp5 Pnp
Sf3b3 Cxcl12 Psmc1 Rpl29 Pdia3 Septin2 Fermt3 Gja1 Cnn2 Slc3a2 Psmb7 Tmbim6 Uso1 Wipf1 Mrpl27 Ppp4r3a Rps17 Vcam1 Hp Sh3bgrl3 Selenow Adprs Slc6a18 Capn15 Eif5b-ps1
Atp5pb Atp5mc2 Rpl39 Nlgn2 Lgals3bp Pacc1 Med1 Bud31 Samm50 Akr1a1 Atp5mc3 Psmd12 Ca2 Akr1b15 C1qc Rps15 Slc48a1 Rexo2 Ddx27 Nipsnap3a Tsc22d1 Unc93b1 Ran Fabp4 Ybx1
Rps19 Rpl12 Acly Prelid1 Cma1 Fcgr1a Col4a1 Eef1b2 Col6a1 Hprt1 Abtb1 Atp5f1a Sars1 RGD1563521 Ctss Kars1 Bcap31 Ptp4a3 Rpl10a Cavin2 Psmc2 Selenbp1 Mpp1 Gp5 Tmed2
Jchain Npy Ndufb10 Hspa8 Ccng1 Tgoln2 Pgap6 Micos10 Spop Plac8 Dohh Arap1 Ctla2a Copb2 Tpm2 Rpl35a Dstn RT1-Da Acaa2 Samd9 Pdlim1 Adora3 Pilrb2l2 Creg1 Rab11a
Mkrn1 Comp Ssr2 Exosc5 C1qbp Fmc1 Grn Sdf4 Zfp638 Pfdn1 Pgls Penk Cmtm7 Hmgb1 Eef2 Stat1 Anapc11 LOC366772 Tln1 Smco4 Fgl2 Cul3 Csrp1 Anxa5 Dhrs1
Prdx1 Col6a3 Evi2a Tmem14c Cfl1 Snx2 Srm Syvn1 Klf6 Spp1 Cd74 Glrx3 Pla1a Hmga2 Snx3 Ube2l6 Ndufb7 Mxd4 Ldhal1 Dusp2 Cdc25b Atp5f1c Dctpp1 Isca1 Rpsa
Fam120a Oasl Pld2 Ctsz Ifi35 Rpl32 Col10a1 Rps5 Id3 Cavin3 Ndufb5 Esd Park7 Gar1 Rnf114 Clec4a3 Tmem176a Slpi Rcn3 Snrpel1 Arhgap18 Zfx Usp18 F5 Prph
Psmb10 Hmgn1 Vwf Clta Npm1 Phb2 Septin5 C17h6orf62-ps1 Nedd4 Tcp1 Apoe Ifit3 Ilk Gspt1 Banf1 Irf9 Popdc2 Cox7b Rack1 Lrba Nme2 Ifit1 Zfp36l1 Psmd4 Ptpn11
Chchd3 Prdx2 Eef1g Rpl23 Ptpn6 Irf7 Rps7-ps20 Gpnmb Ifit2 Mif Atosb Lrg1 Dapk1 Src Helz2 Hspe1 Gpx8 Sod1 Ankrd10 Ppif RGD1309362 Tgfbr1 Sypl1 Psma5 Atp5mc1
Txnip Nptxr Nop53 Serping1 Rpl10 Gss Irak1 Psmb4

Down-regulated or lower (267):
Abcb10, Acd, Acsl4, Acyp1, Akap17a, Alad, Alas2, Anapc15, Anp32e, Anxa1, Ap1s2, Ap2m1, Apeh, Arf5, Arhgap11a, Arhgdib, Arhgef18, Arl4a, Arl5c, Arrb2, Arrdc1, Asic3, Atg101, Atp2b1, Atp6ap2,
Atp6v0b, Atp6v1a, Atp6v1c1, B3GNT1, Baz1b, Btg2, Calm3, Carhsp1, Cbx5, Ccdc22, Ccna2, Ccne1, Cdc42, Cdc45, Cdc50a, Cdh1, Cdk1, Cdk19, Cdkn2c, Cdr2, Ceacam1, Cenpt, Cggbp1, Chst12, Cib1,
Cic, Ckap5, Clk3, Clk4, Cln6, Cltc, Cndp1, Cnot8, Col2a1, Cops9, Cotl1, Cpeb4, Ctbp1, Cxxc5, Cyb5a, Ddx6, Dek, Dennd4b, Dennd5a, Dnajc9, Dnpep, Dpp7, Dut, Eif2s2, Eif5,
Erp29, Espl1, Fam111a, Fam89b, Fancd2, Farsb, Fbxo9, Fcna, Fcnb, Fen1, Flna, Fmnl1, Gadd45a, Gata1, Gbe1, Gda, Gga3, Gins1, Git2, Glcci1, Gmfg, Gpcpd1, Gpsm3, Grk2, Gsta2,
Gtpbp2, Guk1, Gusb, Gypc, H2ax, Haus4, Hbs1l, Hipk1, Hmgb2, Hnrnpm, Hopx, Ibsp, Incenp, Ints13, Ip6k1, Kansl2, Kat2b, Kcnn4, Kel, Kif15, Kifc1, Kmt2b, Kmt5c, Lamp1, Larp4b,
Lcn2, Ldha, Lig1, LOC120102456, LOC685548, Lsp1, Lyz2, Maf1, Marchf6, Marf1, Mcm4, Mdc1, Memo1, Mgst1, Minpp1, Mki67, Mknk1, Mob2, Mrfap1, Mrps12, Mrps35, Msl2, Msrb1, Mta2, Mybl2,
Nap1l4, Ncaph2, Ncln, Ndufa3, Ndufa5, Ndufb11, Ndufb8, Cbfb, Nkg7, Nup210, Oxsr1, Pabir1, Pan3, Pbx3, Pgam1, Pias1, Pik3cd, Pip4k2a, Pkib, Plbd1, Pnrc1, Pnrc2, Polr2g, Ppp1ca, Ppp1r9b,
Prc1, Prg2, Prkd3, Prpf39, Prpsap2, Psmd13, Psme4, Ptpa, Puf60, Rab27a, Racgap1, Rassf5, Rbm17, Rfc2, RGD1564906, Rhog, Rnaset2, Rnf19a, Rnpep, Rnps1, Rpia, Rpl21, Rpl6, Rps10, Rps11,
Rps20, Rps8, Rraga, Rrm1, Rsad2, S100a4, S100a9, Sdf2l1, Sec11a, Serbp1, Serp1, Sert1, Sertad2, Sf3b2, Sirt7, Slc16a1, Smad5, Snw1, Srgn, Srsf11, Srsf5, Stk38, Stmn1, Stradb, Stt3b,
Sub1, Taf4, Taldo1, Tardbp, Tcf19, Tcp11l2, Tfrc, Tmem256, Tmem50a, Tmpo, Tnfsf13, Tollip, Top1, Tor1aip1, Tpcn1, Tpt1, Trappc1, Tsc22d4, Tspan8, Tuba1b, Tubb4b, Tubb5, Txn1, Tyrobp, Ube2b,
Ucp2, Urod, Usf2, Usp33, Vdac2, Vsir, Wbp2, Xpo7, Yipf5, Ypel3, Ypel4, Ywhah, Zc3h7a, Zfand6, Zfp36l2, Zfp644, Zmat2
